Gene list: CPC006 HCC515 24H-7b-cis-10.0
Species: Homo sapiens
Database: Enrichr library LINCS L1000 Chem Pert
Set type: genes differentially expressed after treatment with a drug or compound
Resource: https://clue.io/

Up-regulated or higher (18):
CD81, ANKRD12, PTK2B, AKAP13, EP300, ERGIC3, CALU, HUS1, CLN3, CASKIN2, NR0B2, NOX4, IL16, CLCNKB, PMAIP1, DYNC1LI2, ADAM28, LMO4

Down-regulated or lower (76):
- GPLD1 (glycosylphosphatidylinositol specific phospholipase D1)
- CNOT4 (CCR4-NOT transcription complex subunit 4)
- ARMC8 (armadillo repeat containing 8)
- AKT1 (AKT serine/threonine kinase 1)
- GABRG2 (gamma-aminobutyric acid type A receptor subunit gamma2)
- BAD (BCL2 associated agonist of cell death)
- PTPRC (protein tyrosine phosphatase receptor type C)
- TIMM17B (translocase of inner mitochondrial membrane 17B)
- ARHGDIB (Rho GDP dissociation inhibitor beta)
- GTF2A1 (general transcription factor IIA subunit 1)
- ANXA3 (annexin A3)
- WASF3 (WASP family member 3)
- GUCY1A2 (guanylate cyclase 1 soluble subunit alpha 2)
- HROB (homologous recombination factor with OB-fold)
- CDKN2D (cyclin dependent kinase inhibitor 2D)
- DDOST (dolichyl-diphosphooligosaccharide--protein glycosyltransferase non-catalytic subunit)
- AMH (anti-Mullerian hormone)
- ARHGEF10 (Rho guanine nucleotide exchange factor 10)
- APAF1 (apoptotic peptidase activating factor 1)
- DAXX (death domain associated protein)
- TGFBR2 (transforming growth factor beta receptor 2)
- IL1B (interleukin 1 beta)
- FUT2 (fucosyltransferase 2 (H blood group))
- TRAM2 (translocation associated membrane protein 2)
- TFDP1 (transcription factor Dp-1)
- FPR2 (formyl peptide receptor 2)
- STAT5B (signal transducer and activator of transcription 5B)
- CIAO3 (cytosolic iron-sulfur assembly component 3)
- ATP5MJ (ATP synthase membrane subunit j)
- PSME2 (proteasome activator subunit 2)
- C2CD2 (C2 calcium dependent domain containing 2)
- CHRNA4 (cholinergic receptor nicotinic alpha 4 subunit)
- CES3 (carboxylesterase 3)
- GUCA2B (guanylate cyclase activator 2B)
- CD47 (CD47 molecule)
- BCL6 (BCL6 transcription repressor)
- ELMO1 (engulfment and cell motility 1)
- EHD1 (EH domain containing 1)
- AMBRA1 (autophagy and beclin 1 regulator 1)
- GRK3 (G protein-coupled receptor kinase 3)
- CD84 (CD84 molecule)
- IARS2 (isoleucyl-tRNA synthetase 2, mitochondrial)
- ACTR5 (actin related protein 5)
- H2AC8 (H2A clustered histone 8)
- IGFBP1 (insulin like growth factor binding protein 1)
- DEGS1 (delta 4-desaturase, sphingolipid 1)
- DCAKD (dephospho-CoA kinase domain containing)
- FERMT2 (FERM domain containing kindlin 2)
- COL11A1 (collagen type XI alpha 1 chain)
- COL5A1 (collagen type V alpha 1 chain)
- ADGRE3 (adhesion G protein-coupled receptor E3)
- APPBP2 (amyloid beta precursor protein binding protein 2)
- GPATCH3 (G-patch domain containing 3)
- COL4A6 (collagen type IV alpha 6 chain)
- COL10A1 (collagen type X alpha 1 chain)
- ALOX12 (arachidonate 12-lipoxygenase, 12S type)
- GNB3 (G protein subunit beta 3)
- CDKL5 (cyclin dependent kinase like 5)
- BTN3A1 (butyrophilin subfamily 3 member A1)
- SACK1E (scaffolding CK1 anchoring protein E)
- ASB1 (ankyrin repeat and SOCS box containing 1)
- OXCT1 (3-oxoacid CoA-transferase 1)
- ACTB (actin beta)
- CNTLN (centlein)
- AQP1 (aquaporin 1 (Colton blood group))
- LSR (lipolysis stimulated lipoprotein receptor)
- KIF14 (kinesin family member 14)
- LINC00574 (long independently transcribed non-coding RNA 574)
- NENF (neudesin neurotrophic factor)
- FXYD3 (FXYD domain containing ion transport regulator 3)
- AMD1 (adenosylmethionine decarboxylase 1)
- FOLH1 (folate hydrolase 1)
- ZC2HC1C (zinc finger C2HC-type containing 1C)
- FGFR2 (fibroblast growth factor receptor 2)
- RPN1 (ribophorin I)
- CD86 (CD86 molecule)
